Gene list: AZD-7648_SW 1271
Species: Homo sapiens
Database: Harmonizome dataset Tahoe Therapeutics Tahoe 100M Perturbation Atlas
Description: AZD-7648 perturbation in SW 1271 cell line (Tahoe Therapeutics)
Set type: drug perturbation
Association: gene-drug perturbation associations by differential expression of gene following drug perturbation
Measurement: gene expression by RNA-seq

Increased expression (100):
- HSP90AA1 (heat shock protein 90 alpha family class A member 1)
- RPS3 (ribosomal protein S3)
- HNRNPH1 (heterogeneous nuclear ribonucleoprotein H1)
- TPT1 (tumor protein, translationally-controlled 1)
- HNRNPA2B1 (heterogeneous nuclear ribonucleoprotein A2/B1)
- SQSTM1 (sequestosome 1)
- B2M (beta-2-microglobulin)
- LDHA (lactate dehydrogenase A)
- GOLGA4 (golgin A4)
- TPI1 (triosephosphate isomerase 1)
- TXNRD1 (thioredoxin reductase 1)
- LOC102724023 (glutamine amidotransferase class 1 domain containing 3B)
- HSP90AB1 (heat shock protein 90 alpha family class B member 1)
- YWHAB (tyrosine 3-monooxygenase/tryptophan 5-monooxygenase activation protein beta)
- APLP2 (amyloid beta precursor like protein 2)
- RPS12 (ribosomal protein S12)
- HSP90B1 (heat shock protein 90 beta family member 1)
- HSPA8 (heat shock protein family A (Hsp70) member 8)
- SMAD3 (SMAD family member 3)
- NPM1 (nucleophosmin 1)
- RPL26 (ribosomal protein L26)
- INTS6 (integrator complex subunit 6)
- AHNAK (AHNAK nucleoprotein)
- SLC38A2 (solute carrier family 38 member 2)
- ZSWIM6 (zinc finger SWIM-type containing 6)
- ENO1 (enolase 1)
- KTN1 (kinectin 1)
- BRD2 (bromodomain containing 2)
- UBB (ubiquitin B)
- ACTG1 (actin gamma 1)
- HIVEP2 (HIVEP zinc finger 2)
- RPS6 (ribosomal protein S6)
- TIPARP (TCDD inducible poly(ADP-ribose) polymerase)
- TAPBP (TAP binding protein)
- PRPF40A (pre-mRNA processing factor 40A)
- CYP1B1 (cytochrome P450 family 1 subfamily B member 1)
- EIF4G2 (eukaryotic translation initiation factor 4 gamma 2)
- TOP2A (DNA topoisomerase II alpha)
- FTL (ferritin light chain)
- PTMA (prothymosin alpha)
- DST (dystonin)
- CRIM1 (cysteine rich transmembrane BMP regulator 1)
- EIF5B (eukaryotic translation initiation factor 5B)
- NFE2L2 (NFE2 like bZIP transcription factor 2)
- GOLGB1 (golgin B1)
- BIRC2 (baculoviral IAP repeat containing 2)
- CAVIN1 (caveolae associated protein 1)
- DNAJC5 (DnaJ heat shock protein family (Hsp40) member C5)
- MYH9 (myosin heavy chain 9)
- TBCA (tubulin folding cofactor A)
- CALM2 (calmodulin 2)
- RACK1 (receptor for activated C kinase 1)
- TMF1 (TATA element modulatory factor 1)
- POTEF (POTE ankyrin domain family member F)
- COMMD10 (COMM domain containing 10)
- DYNC1H1 (dynein cytoplasmic 1 heavy chain 1)
- NAP1L1 (nucleosome assembly protein 1 like 1)
- UTRN (utrophin)
- RPL36 (ribosomal protein L36)
- MYOF (myoferlin)
- AHNAK2 (AHNAK nucleoprotein 2)
- LPP (LIM domain containing preferred translocation partner in lipoma)
- PPP1R15A (protein phosphatase 1 regulatory subunit 15A)
- EIF4A2 (eukaryotic translation initiation factor 4A2)
- ERC1 (ELKS/RAB6-interacting/CAST family member 1)
- DSTN (destrin, actin depolymerizing factor)
- TPR (translocated promoter region, nuclear basket protein)
- RPS17 (ribosomal protein S17)
- TTC19 (tetratricopeptide repeat domain 19)
- CWC15 (CWC15 spliceosome associated protein)
- ITPR2 (inositol 1,4,5-trisphosphate receptor type 2)
- RPS29 (ribosomal protein S29)
- ABTB2 (ankyrin repeat and BTB domain containing 2)
- ATXN1 (ataxin 1)
- RPL37A (ribosomal protein L37a)
- DDX5 (DEAD-box helicase 5)
- CSDE1 (cold shock domain containing E1)
- TLE4 (TLE family member 4, transcriptional corepressor)
- ANXA1 (annexin A1)
- HSPD1 (heat shock protein family D (Hsp60) member 1)
- BOD1L1 (biorientation of chromosomes in cell division 1 like 1)
- RBM39 (RNA binding motif protein 39)
- SH3KBP1 (SH3 domain containing kinase binding protein 1)
- JMJD1C (jumonji domain containing 1C)
- RPL32 (ribosomal protein L32)
- GPRC5A (G protein-coupled receptor class C group 5 member A)
- EIF2S2 (eukaryotic translation initiation factor 2 subunit beta)
- ATP1B1 (ATPase Na+/K+ transporting subunit beta 1)
- ILF3 (interleukin enhancer binding factor 3)
- RPL34 (ribosomal protein L34)
- RPL18 (ribosomal protein L18)
- RPS23 (ribosomal protein S23)
- YWHAE (tyrosine 3-monooxygenase/tryptophan 5-monooxygenase activation protein epsilon)
- DNAJA1 (DnaJ heat shock protein family (Hsp40) member A1)
- CDC37 (cell division cycle 37, HSP90 cochaperone)
- SET (SET nuclear proto-oncogene)
- ABL2 (ABL proto-oncogene 2, non-receptor tyrosine kinase)
- CANX (calnexin)
- HNRNPU (heterogeneous nuclear ribonucleoprotein U)
- RPS13 (ribosomal protein S13)

Decreased expression (100):
ERO1A VIM GAPDH SPAG9 SMYD3 DNER ZNF292 PALM2AKAP2 PYGL IGFBP3 IGF2 HILPDA KIAA1328 PTK2 PITPNC1 ABL1 ZNF609 AKT3 THSD4 YAP1 TMSB10 FTH1 TANC2 NF1 UBAC2
ELL2 AKAP13 PICALM ATG7 IL1RAP SIPA1L3 FER BIRC6 SEMA3A ERRFI1 RAD51B BABAM2 NEDD4 ATXN2 EGR1 BRAF ZC3HAV1 RPLP1 NUP98 SREK1 FAM13B NALCN MT2A FNDC3B PCED1B
MON2 PRKRIP1 SERPINE2 MCL1 CWF19L2 FAM3C SEMA4B USP34 PLOD2 GOLT1B ACER3 NBAS ADAM17 MECP2 GAPVD1 STXBP1 GBE1 MYO9B MCTP1 MAPKAP1 NLRP1 PCCA TENT2 PHF20 GLG1
TUBB HM13 FAM193A CALU STRN3 MED13L GPC6 RABGAP1 RBM6 RB1CC1 TENT4A KCNMA1 XRN2 TAOK3 PPP2R5E SMC5 NPC1 PPHLN1 FN1 TNPO3 NIBAN2 EPAS1 DDX46 TBC1D9B CDKAL1
